Organism: Homo sapiens
Source: Enrichr library RNAseq Automatic GEO Signatures Human
Set type: genes differentially expressed between conditions of a GEO RNA-seq study

Up-regulated or higher (250):
AC004980.9 AC024937.6 AC026348.1 ACOX3 ACP6 ACTL6A ACVR2B ADIRF AHNAK AHSA2P ALDH3A2 ALG8 ANKRD37 ANXA2P1 APTX ARHGAP19 ATM ATPSCKMT B3GAT2 BCKDHB BCL2L2-PABPN1 BDH2 BKGD BROX BTD
BUB3 C10orf105 C12orf76 CCDC154 CCDC167 CCN2 CCT3 CCZ1 CD81 CDC16 CDH20 CDK4 CENPQ CEP135 CEP44 CHTF8 CIAO2A CIAO2B CKS1B CRYZ CTC-287O8.1 CTC-295J13.3 CTC-435M10.3 CTDSP2 CZIB
DDTL DNAAF9 DNAJA1P4 DNASE1 DPY30 DRG2 E2F5 EGLN3 ELMOD3 ENOX1 EPG5 ERCC6L F2R FAM149B1 FAM9B FANCL FDXR FGD4 FSD2 FTCDNL1 GAA GATD3 GJA1P1 GNPAT GPR79P
GPT2 GS1-165B14.2 H3-7 HAUS4 HEATR5A HEMK2 HMGB1P35 HMGN2 HSP90B1 IFNA11P IFT20 IGDCC4 ING4 INTS3 INTS7 IST1 ITGB4 KATNBL1 KCTD7 KLHL21 KRT8P44 LDAH LIFR LMAN2L LMNTD1
LPAL2 LPIN3 MAGEB10 MBOAT2 MRPL52 MTHFSD NAP1L4 NAT9 NBPF1 NEK1 NFYA NPAS3 NPIPB15 NSUN5P2 OR2L9P OR2X1P PAPLN PDGFRL PGAP2 PHF10 PI16 PI4KAP2 PLCD1 PLCD3 POLDIP3
POLI POLR1HASP POM121L7P PPP2R5A PRDX1 PRIM2 PRMT2 PRPSAP1 QPRT QRSL1P3 RAB28P5 RAD21 RAD52 RBM14 RHOBTB3 RIMBP3C RMDN1 RNF114 RNF152 RNF212 ROBO3 RP1-37M3.8 RP11-123C21.3 RP11-155G14.5 RP11-192M23.1
RP11-266L9.6 RP11-345I18.4 RP11-406H23.5 RP11-432B6.3 RP11-474L11.5 RP11-475E11.2 RP11-488L18.4 RP11-495P10.10 RP11-55K22.2 RP11-641C17.3 RP11-673C5.1 RP11-677M14.5 RP11-793H13.12 RP11-81A22.5 RP11-894J14.5 RP3-406A7.5 RP3-468K18.6 RP4-800G7.2 RPA1 RPL13 RPL17P17 RPL34 RPL37 RPL7P14 RPLP2
RPS13 RPS19 RPS29 RPS5 RPS8 RPSAP16 RRN3P2 SCRG1 SDF2L1 SDHAP2 SEC22C SFT2D1 SGCE SH3YL1 SLC14A1 SLC16A1 SLC9A9 SMAD9 SNAPIN SNX11 SPINK7 STYXL1 SURF1 TAS2R19 TAS2R3
TBC1D26 TDRD7 TEX261 THAP9 TMEM147 TMEM204 TMEM244 TMEM42 TMEM43 TMEM79 TMSB4X TPD52L2 TPMTP2 TPRXL TRADD TRIM16 TRIM27 TRIM4 TRIM68 TTC14 UBE2V2P2 USP17L22 VKORC1 VWA5A WDR59
WDSUB1 WLS ZBED6 ZBED8 ZBTB26 ZFYVE1 ZMYM1 ZNF117 ZNF221 ZNF226 ZNF285 ZNF285CP ZNF30 ZNF404 ZNF439 ZNF471 ZNF485 ZNF514 ZNF518A ZNF525 ZNF558 ZNF559-ZNF177 ZNF610 ZNF615 ZNF717

Down-regulated or lower (250):
SHISA8, IFT54, RP11-616M17.1, ZNF641, ENDOU, ECD, SCRT2, RARA, PTGFRN, SNURF, SLC2A4, FRMPD2B, FAM169BP, RXFP4, TRAC, ERVK3-1, COL22A1, PRELID1, CICP4, RP11-761N21.2, PLA2G3, RBM44, PMS2P6, PCDHB18P, TADA3,
TCEAL2, ABCA4, MIA3, TP53AIP1, ZIM2, COL13A1, HNRNPCP6, PPM1G, NFU1, ADRM1, RP11-369K16.1, ADGRF2P, ATMIN, SAMD14, RTL9, ASPDH, CCDC89, AC008074.5, TPBGL, R3HDM2, ACTA1, LARP1B, CDYL, THAP7, KIF24,
TC2N, FGF18, RPS6KL1, LAMB3, IQCC, GPR3, RP11-262H14.11, KLK5, CDC7, QRICH1, DBIL5P, RP1-130L23.1, MYO1H, ADGRF5P1, RAD21L1, SULT2B1, XYLB, RP11-447H19.3, PAX3, RP11-159J3.1, EFCC1, NUTM2E, VDR, DRGX, AC006538.4,
RP11-161H23.10, TRIM33, CFAP57, TEX29, COL17A1, RP11-382A20.3, SCN5A, CSPG5, ZNF219, CCT6B, ARC, MSANTD3, AQP3, FAM184B, SLC25A2, ABCB4, VWA7, RP11-41L14.1, AC005014.5, BNC1, PTCHD3P2, ZNF821, EOGT, VCF1, R3HDM1,
FNDC9, TMEM127, TAT, DR1, ESR1, CHRNA2, LNX2, DIO2, MASP2, SHFL, TMEM200B, KCP, BRCA2, PGLYRP1, SLC22A1, SKOR1, UPK1B, DTNBP1, TAFA5, PIH1D1, RP11-646D13.1, RP11-474G23.1, PIPOX, CITED1, NPTX2,
OR5BJ1P, AC127070.1, CAAP1, IFNA21, LDB1, ADM5, PXDNL, MAPRE1P3, F8A1, RP11-632K20.2, METTL21EP, KLHL10, TPMT, RP11-203L2.3, FAM86HP, TFR2, AMACR, ATOH7, GJB5, ARID4A, HNRNPA1P62, GNRHR2P1, SCGB3A1, HAO2, SMIM12,
ZBTB35, PRR3, ZNF343, MTND1P32, TMEM121B, ARL5C, TNFRSF18, SPATA31C1, RAB12, OR7E94P, TRIM67, CES2, TNNC2, ZNRD2, CAMK2N1, TUBGCP2, ADAM19, MICAL2, CDC42EP3, APOBEC4, H2AC8, TIGD3, GPATCH4, LPL, AC009487.6,
SMIM24, EXO1, H1-4, NLRP3, PDZK1P1, GABPB1, CLDN34, VGF, C1QL2, CCDC175, CRABP2, RP4-576H24.4, SPMAP2, RBM15B, HIVEP1, CD101, RP5-874C20.8, RP11-667M19.9, SLC25A44, BAAT, FRG1, SLCO1C1, SLCO2A1, UBE2D4, ZNG1C,
DRC5, TRMT6, SLC1A3, PNMT, SLC25A6, NXF2B, MAGI1, FGFBP3, CACNG8, CHRNG, TCERG1L, PIP5K1A, LRRC66, WBP11P1, THRAP3, RILP, HTR7P1, CALB1, ODAD4, DHDDS, FOXE1, ZP2, CBARP, GLUL, SLC13A5,
KIF4B, SLAIN2, ZNF777, TBC1D3I, CENATAC, CATSPERZ, HSF5, SIM1, FTOP1, POP7, NEUROD1, DRD2, PPAN, RP1-261D10.1, RHNO1, SPRED3, CYP17A1, SNRPD3, GNG13, TRIM54, MYBPC2, KRT5, BRD2, MRM3, KRT18P46

Gene set: Postmortem Cortex Retrotransposon Glia GSE122649 1
Study: GSE122649
